Organism: Homo sapiens
Source: Harmonizome dataset LINCS L1000 CMAP Signatures of Differentially Expressed Genes for Small Molecules
Set type: small molecule perturbation
Association: gene-small molecule associations by differential expression of gene following small molecule perturbation
Measurement: gene expression by L1000 assay

Increased expression (43):
- 1060P11.3
- ALDH1A1 (aldehyde dehydrogenase 1 family member A1)
- ANOS1 (anosmin 1)
- BTBD3 (BTB domain containing 3)
- CDK19 (cyclin dependent kinase 19)
- COXFA4L2 (cytochrome c oxidase hypoxia associated subunit FA4L2)
- CP (ceruloplasmin)
- CST7 (cystatin F)
- F12 (coagulation factor XII)
- FBN2 (fibrillin 2)
- FKBP1A (FKBP prolyl isomerase 1A)
- FOLH1 (folate hydrolase 1)
- GRIA2 (glutamate ionotropic receptor AMPA type subunit 2)
- GSTA4 (glutathione S-transferase alpha 4)
- GYPC (glycophorin C (Gerbich blood group))
- IGFBP3 (insulin like growth factor binding protein 3)
- IGHD (immunoglobulin heavy constant delta)
- IGHM (immunoglobulin heavy constant mu)
- IGKV1-5 (immunoglobulin kappa variable 1-5)
- IGKV4-1 (immunoglobulin kappa variable 4-1)
- IGL (immunoglobulin lambda locus)
- IGLJ3 (immunoglobulin lambda joining 3)
- IGLV3-19 (immunoglobulin lambda variable 3-19)
- KANK1 (KN motif and ankyrin repeat domains 1)
- KRT16 (keratin 16)
- KRT17 (keratin 17)
- KRT6A (keratin 6A)
- KRT6B (keratin 6B)
- MET (MET proto-oncogene, receptor tyrosine kinase)
- MMP7 (matrix metallopeptidase 7)
- P2RY14 (purinergic receptor P2Y14)
- PERP (p53 apoptosis effector related to PMP22)
- RAD51C (RAD51 paralog C)
- RGCC (regulator of cell cycle)
- RNF167 (ring finger protein 167)
- SLC47A1 (solute carrier family 47 member 1)
- SOX17 (SRY-box transcription factor 17)
- SRGN (serglycin)
- STX1A (syntaxin 1A)
- TGM2 (transglutaminase 2)
- TNC (tenascin C)
- TNFSF10 (TNF superfamily member 10)
- VDAC1 (voltage dependent anion channel 1)

Decreased expression (48):
- COL6A1 (collagen type VI alpha 1 chain)
- DCN (decorin)
- FBP1 (fructose-bisphosphatase 1)
- SPINK1 (serine peptidase inhibitor Kazal type 1)
- MAGED2 (MAGE family member D2)
- COL6A2 (collagen type VI alpha 2 chain)
- COL1A1 (collagen type I alpha 1 chain)
- AASDHPPT (aminoadipate-semialdehyde dehydrogenase-phosphopantetheinyl transferase)
- ABAT (4-aminobutyrate aminotransferase)
- CFD (complement factor D)
- ENPP1 (ectonucleotide pyrophosphatase/phosphodiesterase 1)
- COASY (Coenzyme A synthase)
- EIF4A1 (eukaryotic translation initiation factor 4A1)
- TMT1A (thiol methyltransferase 1A)
- CTSK (cathepsin K)
- G0S2 (G0/G1 switch 2)
- RRAGD (Ras related GTP binding D)
- ATF3 (activating transcription factor 3)
- ASS1 (argininosuccinate synthase 1)
- ITM2A (integral membrane protein 2A)
- FHL1 (four and a half LIM domains 1)
- PSPH (phosphoserine phosphatase)
- MAP4K4 (mitogen-activated protein kinase kinase kinase kinase 4)
- ATP6V0B (ATPase H+ transporting V0 subunit b)
- BARD1 (BRCA1 associated RING domain 1)
- MAPT (microtubule associated protein tau)
- ZBTB18 (zinc finger and BTB domain containing 18)
- IL7R (interleukin 7 receptor)
- DKK1 (dickkopf Wnt signaling pathway inhibitor 1)
- ANK2 (ankyrin 2)
- NOLC1 (nucleolar and coiled-body phosphoprotein 1)
- NELL2 (neural EGFL like 2)
- CPE (carboxypeptidase E)
- ISG15 (ISG15 ubiquitin like modifier)
- MICAL2 (microtubule associated monooxygenase, calponin and LIM domain containing 2)
- TNS1 (tensin 1)
- CIAPIN1 (cytokine induced apoptosis inhibitor 1)
- IFI44 (interferon induced protein 44)
- TFDP2 (transcription factor Dp-2)
- CYBA (cytochrome b-245 alpha chain)
- CRISP3 (cysteine rich secretory protein 3)
- BEX4 (brain expressed X-linked 4)
- PEG10 (paternally expressed 10)
- SPARC (secreted protein acidic and cysteine rich)
- TFPI (tissue factor pathway inhibitor)
- SULT1A1 (sulfotransferase family 1A member 1)
- CYP1B1 (cytochrome P450 family 1 subfamily B member 1)
- ADD3 (adducin 3)

Gene set: BRD-K38756014_G-201_HCC515_6.0_h_10.0_um
